# 28d CSP

Organism: Rattus norvegicus
Source: Enrichr library TG GATES 2020
Set type: genes differentially expressed in rat or human cells and tissues after a compound
Resource: https://toxico.nibiohn.go.jp/english/

Genes (1025):
Slc38a3, Pja2, Naaa, Rgs10, Reps2, Csf1r, Ogt, Acox2, Traf1, Cd5l, Cblc, Col14a1, Marcks, Slc9a6, Itgal, Vasp, Pdcd6ip, Sdc4, Prkar2a, Sdf2l1, Rpe, Fabp4, IFI211, Ehd3, C5l1,
Tmed5, Pla1a, Irgm2, Bet1l, Ddx60, Serpina4, Phtf1, Actl6b, Hdac2, Irs3, Mpnd, BCL2A1A, Nus1, LOC100361067, Polg, Coro1a, Igfals, Slc10a2, Tef, Slc38a2, Proser2, Klf13, Nhej1, Adamts7, Nsd3,
Zng1a, Rab34, Dele1, Smyd2, Spsb1, Grm7, Pbx3, Impa2, Ly86, Tmem184c, Icam2, Dnajb9, Hyal3, Fam117a, Prkaa1, Pitpnm2, Mx2, Clec4f, Ifit2, Slc44a4, Kctd2, Cyp2f4, Bbs2, Per2, Washc5,
Tnfrsf9, Dipk2a, Arrdc4, Rps6kb1, Atp4a, Sub1, Stab1, Ccdc91, Fcer1g, Tmed1, LOC102546766, Sox4, Atp6v1d, Klf4, Os9, Anxa1, Ccl4, Apbb2, Clec4a3, Abcb10, Mvk, Klc2, Tle2, Med4, Laptm5,
Klhl31, Ccl6, Caprin2, Mdp1, Dspp, Krt23, Orc2, Acsl4, Rasal2, Igip, Hnrnpa2b1, Ptpa, Glyr1, Slc28a2, Maf1, Slc16a6, Dtnb, Spata13, Zfp68, Acyp2, Mettl14, Serf1, Arhgap6, Meg3, Pm20d2,
Tspan33, Sppl2a, Phkb, Tp53i11, Mims2, Srsf1, Olr59, Rprm, Siae, Cyp3a18, Acly, Mef2c, RT1-CE5, Echdc1, Phlda3, Arrb1, Foxn3, Cobl, Hmgcr, Slc25a23, Tpm4, Rbm39, Prcp, Steap3, Pld1,
Inpp5b, Arhgef37, C4bpb, Sult1c2a, Cd47, Pald1, Il1rap, Scyl3, Rora, Pogk, Il17ra, Tspo, Ebpl, Nr1i3, Commd3, Inhba, Eea1, Col12a1, Cav2, Yeats4, Hmcn2, Pex19, Cklf, Kdm5a, Col6a3,
Cdip1, Zswim8, Ptp4a2, Bnip3l, Gnas, Vps8, Nod1, Ifrd1, Rcsd1, Phldb2, Hacd2, Asph, Fam120b, Clic4, Nnt, Dut, Maco1, LOC102548459, Rab11fip4, Pptc7, Upf2, Usp25, Cdpf1, Capn9, Abhd4,
Ripply1, Hmmr, Pdha1, Rhobtb3, Pmpcb, Cyth3, Lrp5, Ptgs1, Pygl, Eif1-ps3, Ddias, Pabpn1, Pde4b, Mkrn1, Mrc1, Suds3, Arsb, Ncoa7, Ccl5, Slc19a2, Eogt, Epb41, Rassf3, Nhlrc3, Sgpl1,
Calcrl, Slc44a1, Mmp19, Cavin2, Hbb-b1, Crebzf, Ankrd33b, Stk10, Ssx2ip, Lrp3, Ca5b, Lyst, Vegfa, Ttc3, Macroh2a2, Ppp1r3b, Irf9, Immp2l, Tra2a, COX20B, Cyp4v3, Nrep, Gbp7, Gng12, Crb3,
Fyb1, Mageh1, Sdc2, Vim, Evl, Cxcl12, Prmt7, Inppl1, Galk1, Id1, Aak1, Taf6l, Slc17a5, Ociad2, Mtss1, Nectin2, Serf2, Cd99l2, Adgre1, Atp6v0d1, Rnf213, Tyms, Mark3, Arpin, Aif1,
Tfec, Letm2, DYNLT1A, Rnf151, Nfat5, Apmap, NAIP3, Pcyt2, Kidins220, Ube4a, Btbd1, Armcx1, Zeb2, Tinagl1, Ptpn2, Aadac, Vps37d, Helz2, Rev1, Apol9a, Eif4ebp3, Slc25a10, Atrx, Wfdc21, Naa35,
Slc35a4, Mthfs, Cpq, Tpp2, Trrap, Rabgap1, Lmo7, Rpl26l1, Slc22a8, Vps37b, Stx18, Apol7a, Tinf2, Zbtb34, Trmt6, Vps13b, Hspa4l, Rgs5, Slc16a1, Snrpd3, Pigp, Svop, Fmnl2, Abtb3, Epn2,
Mfsd1, Irf1, Cenpl, LOC100912093, Tbc1d31, Pias3, Sdr39u1, Mok, Ubtf, Lox, Srsf9, Stat3, Cotl1, Klrg1, Slc13a5, Calhm2, Polr1c, Rplp0, Slc16a7, Ubn1, Chkb, Sugct, Fbn1, Masp2, Prrc2a,
Glod5, Col6a1, Psmb9, Rusf1, Ptgfrn, Col1a2, Fermt3, Adam17, Erg28, Chd1l, Abi3bp, Lrat, Rb1, Msi2, Sptan1, P2ry1, Adra2b, Scamp5, Ms4a6a, Kdm5b, Slc39a11, Tmpo, Sorl1, Pgrmc2, Cys1,
Cxxc1, Sod3, Rcbtb2, Ppfibp2, Arpp19, Irx1, Ect2, Large1, Lad1, Chchd5, Glt1d1, Ddit4, Gckr, Sos1, Vsig10, Cyp2e1, Adgrl1, Rad51b, Slc20a1, Irf3, Mrpl1, Mapk9, Apcdd1, Gas5, Ptprc,
Nubpl, Cgref1, Hpcal1, Senp2, Ddhd1, Lysmd2, Stard3, Shf, Carhsp1, Serpina6, Ca3, Pnma1, Fam149a, Fhit, Lenep, Plin2, Alas1, Crnkl1, Gse1, Adgrf5, Mmgt1, Mthfr, Nabp1, Meis2, Rtn4rl1,
Egln3, Scaf1, Slfn3, Cul4b, Crppa, Xrcc4, Tmem140, Rab32, Hsd17b10, LOC100911030, Cgn, Znrf2, Ccng2, Gstp3, Lrrc40, Cpap, Zfp275, Ccdc90b, Fam234b, Cadm1, Rnaseh2a, Plaa, Dvl1, Slc27a5, Lnx2,
Mycbp2, Gmfb, RT1-Da, Lpin1, Slco2b1, Sephs2, Cul2, LOC102550246, Rgs16, Slfn5, Gtf2i, Coq10a, Abhd12, Foxh1, Dnaja3, Fdxr, Gtf3c3, Il6r, Adcy4, Gbp2, Lama5, Rsad2, Ppp2r5a, Scaper, Smim15,
GM28035, Ptprs, Ttc17, Rps5, Rasgrp3, Pnck, Antxr2, Esm1, Fkbp4, Cndp1, Tmtc3, Lsm8, Lgals1, Sv2b, Crot, Msrb2, Paqr6, Sec63, Sumf1, Xpo1, Akr1c3, Mat1a, Slc34a2, Pabpc4, Ces1d,
Adora2b, Icoslg, LOC100909491, Pdzd11, Prxl2c, Ppm1h, Prim1, Slc1a2, Irak2, Zfp688, Prkcb, Rnf141, Atp2a2, Abcc3, Pklr, Pkp4, Aqp8, LOC102552369, Il1a, Psip1, Tspan13, Gulp1, Sema6a, Parp14, Hdac6,
Bche, Usp18, Rgs4, Rdx, Cdkn1a, Litaf, Psme1, Nudcd2, Get1, Srxn1, Spop, Nfyb, Tnfaip2, Ildr2, MOBQ2, Nedd4l, Ctdsp1, St6galnac4, St6galnac3, Tbc1d9, Ptcd3, RT1-S3, Gla, Sert1, Lims2,
Slc35f5, Cep70, Aebp2, Ntng1, Pxylp1, Spin2b, Smc6, Mapk1ip1, Gpr137b, Cdk1, Trdmt1, Ubr2, Ackr3, Dcph1, Tmsb4x, Ihh, Ephx2, Nudt5, Herc4, Abi2, Nrp1, R3hdm2, Calm3, Ppan, Slc4a4,
Sgcb, Ptprd, Adgrv1, Vps45, Pnrc1, Sult1e1, Smc4, Chmp4c, Epas1, Myo10, Elapor1, Fkbp3, Npas2, RT1-Ba, Usp28, Fundc1, Hsd17b7, Mxd4, Gmcl1, Nek1, RT1-Db1, Rfc1, Cyp2d2, Cd48, Gm2a,
MUP8, Pxmp2, Arl4a, Ttc8, Naga, Lix1l, Il33, Ndc1, Ugt2b1, Ppt1, Scn1b, Tor3a, Bcl2l1, Lgals3, Fads2, Nfil3, 2610008E11Rikl, Nceh1, Tmem39b, Amy1, Dnaaf9, Fermt2, Anks1a, Tusc3, Bckdk,
Tle3, Tcf7, Thyn1, Appl2, Vcf2, Fcna, Azin2, Tyrobp, Cxcl14, Ecm1, Dlg3, Fcgr1a, Acbd3, Maoa, Tom1l1, Mab21l3, Rbm26, Fmo5, Pum1, Igsf10, Mrpl35, Aktip, Tsc22d1, Prr13, Trim37,
Col18a1, Focad, Enpp2, Pla2g4a, Slc22a17, Strn3, Herpud1, Depdc7, Ly6e, Mgll, Smoc1, Prkacb, Nfib, Arb2a, Sult2a6, C1h19orf12, Cyp27a1, Tsc1, Dag1, Ltbp1, Mdm2, Plekho1, Stat1, Dtymk, Dpy19l1,
Acer2, Sulf2, Zfhx4, Spart, Kat2b, Rab27a, Cipc, Dpp8, Coq10b, St3gal1, Cd53, Slc35a5, Nudt21, Srsf6, Anxa3, Lto1, Zbtb2, Eme2, Dab2, Mettl15, Golt1b, Ccdc107, GM20498, Ube2e3, Rasa1,
Gja5, Aldoc, Cdc42ep3, Thoc5, Hmg20a, FAM149B, Pxdn, Nktr, Neu2, Dusp1, Aldh5a1, LOC102549407, Gprc5c, Hacd1, Rbm43, Wsb1, Retreg1, Antkmt, Clpx, Dcun1d4, Samd8, Pdia4, Mbtd1, Panx1, Akap7,
Zdhhc23, Bltp1, Cmya5, Tet2, Trim35, Klf3, Kank1, Mapk1, Lpgat1, Tfpi, Stx1b, Axl, Ankrd46, Pgm1, Eepd1, Ss18, Spring1, Phf12, Zfp704, Insig2, Rabggta, Cldn25, Tmem135, C8g, Krt79,
Stk17b, Trim26, Micu3, Lrrc28, Plekha6, Nr2f6, Wasl, Kitlg, Albfm1, Catsper2, Prkaca, Gask1b, Pex5l, Fam43a, Tsku, Itpk1, Gcc2, Pdgfrb, Psme4, Pdk4, Nherf2, Tmcc3, Mki67, Asxl1, Zfp933,
Fuca2, Tmem33, Plod1, Afg2b, Slc71a2, Tada1, Hao2, Dhx58, Serpinf1, B4galt5, Btbd2, Aga, Gpr146, Pnisr, Slc5a6, Parva, Ppp1r27, Ptpn4, Prxl2a, Scly, Atxn2, Uba6, Ets1, Nicn1, Dnaja1,
Rprd1a, Colec12, LOC100910201, Lta4h, Usp33, Fzd4, Tff3, Igtp, Mybl1, Macrod1, Gpld1, Gria3, Ifrd2, Slc39a10, Hao1, Ssh2, Exoc1, Colgalt1, Vps26a, Tbl1xr1, Chpt1, Hpgds, Herc6, LOC102555377, Ltbp4,
Efna5, Scfd1, Igf2bp3, Arhgap42, Jam2, Pcolce, Fyn, Smpd3, Gstm3, Trim2, Pcsk7, Tmem127, Fabp1, Gid4, Hsf2, Cpb2, Mybl2, Eml4, Ptprm, Bcas3, Mrpl50, Zfp800, Trib3, Twsg1, Tmco4,
Slc4a3, Lcp1, Asmtl, Cyp2a2, LOC100910973, Nmi, Stx2, Srd5a3, Selenop, C17h5orf24, Igfbp3, Atp10d, Usp8, Arsl, Pik3c3, Rab2b, Dhx36, Ctsc, Flvcr2, Gls, Ccdc25, Rt1-ec2, Obi1, Lpar6, Slc35a1,
Col5a2, Npdc1, Pdgfc, Ugt2b34l1, Trim5, Qtman, Minpp1, Mrto4, Cfd, Slc30a10, Dhrs1, Ccdc66, Rbck1, Dgkq, ZMIZ1OS1, Wipf1, Galk2, Gkap1, Cenpu, Xylt2, Itga8, Slc39a8, Prdx4, Ccdc80, Akap8l,
Crem, Bmf, Eps15, Aen, Tmem160, Cyp2t1, Slain2, Cyria, C5h1orf50, Asb3, Ltc4s, Nt5e, Cldn10, Ccdc34, Dpp4, Sdad1, Hoga1, Unc119b, Thop1, Atg16l2, Ccng1, Glcci1, Phlda2, Stard5, Dgka,
Hycc2, Nlk, Bmal1, Plbd2, TRIM34B, Bpnt1, Nrip1, Gzma, Abcc6, Tent5a, Fam222a, Arhgap26, LOC685590, Lrrc8c, Slc25a28, Rabep1, Cnot6, Nrg1, Lrba, Sgf29, Morc3, Psmb8, Ppox, Extl1, Elovl5,
Cirbp, Nostrin, Ube2k, Prim2, Wdr44, Tp53inp1, Acsl3, Serpina3c, Ap1s2, Glb1, Atp11b, Abcb1a, Obp3, Ptprf, C2cd2l, Mterf2, Rnasel, Atxn7l3b, Acp5, Fn3krp, Eva1c, Shmt2, Atosa, Serpinb9, Hapln3,
Cxcl1, Gck, Slc22a25, Ccl24, Slc22a23, Col13a1, Siglecf, Gas6, SMS-PS, Pla2g12a, Gsta3, Gpr68, C1qa, Slc13a4, Abhd6, Rpl35, Nr1d2, Enc1, Palm2akap2, Grhpr, Epm2aip1, Glrx3, Fbxo22, Prkci, Mospd2,
Fgl2, Jam3, Cep170, Klhl15, Nectin3, Mylip, Pltp, Appbp2, Spast, Ppp4r2, Usf1, Brd4, Morc4, Cyp2j4, Exosc9, Syngr1, Tec, Ca14, Tox3, Erbb3, Gpd1l, Tent2, Tars1, Mmrn1, Rngtt
